Set: FAM104A
Species: Homo sapiens
Database: Harmonizome dataset CM4AI KOLF21J CRISPRi Gene Perturbation Atlas
Description: family with sequence similarity 104, member A.  (NCBI Entrez Gene Database, 84923)
Set type: gene perturbation
Association: gene-gene perturbation associations by differential expression of gene A following perturbation of gene B
Measurement: gene expression by RNA-seq

Increased expression (220):
OR14A2, IL12A, KCNK4, B3GNT9, FATE1, ARMCX5-GPRASP2, C11orf16, THPO, VCX3B, FAM90A1, DRP2, HIGD1C, IL23R, BANF2, CSNK2A3, TAS2R19, DMRTC1B, CPB2, C3orf22, CNTN6, ERGIC1, EFCC1, EOMES, TAF9B, RBM20,
SSTR1, DOCK3, TNFSF18, GPR22, SMIM35, GNAT3, SLC30A2, ITPKA, GPR15LG, PAX6, KCNJ1, CPHXL, NUP210L, MCM6, SIRPB2, TOMM20L, C1orf141, FBXW7, H4C15, OR52A1, LRTM3, DNAH11, SMIM39, SLC10A6, SPAG8,
SPATA31G1, ACOT12, CIMIP4, ENPP4, SPINK13, GNRH2, TMEM121, LONRF3, SOWAHB, TTLL8, EXOC1L, SPINT4, TNNI2, ZNF662, IL16, PRG4, BEST3, GDF7, CCR4, RASAL3, ZG16, PTTG2, ACER1, GATA5, DNAAF1,
OR2T8, STX11, CFAP299, SLC1A7, APOBEC3B, UGT1A10, SBK3, RGS9BP, DNMT3A, LY86, GOT1L1, CLEC12A, TMEM176A, PGAM5, TRIM10, DNASE1L2, UGT1A1, MAJIN, LAPTM5, ACR, KLHL35, HAO1, PUF60, GIPC3, CFHR3,
SIX2, TBXT, SIM1, LRRC32, GOLGA6C, GOLGA6D, F2RL3, MAB21L1, FAM209B, TTC9B, DRD2, CCL19, BHLHA15, EHF, CST1, ZNF366, GAL3ST2, MYF6, GAGE10, ZNF57, KCNA6, EDN2, LRTM2, CCL15, SEC14L3,
LY9, IBSP, PSG8, QRFP, RBBP8NL, OR13G1, PAQR9, ESPNL, KIFC1, ZC3H12D, ARL13A, TEKT1, HELT, CER1, ANKRD20A1, COL6A5, CDRT15L2, SAMD7, C8G, LMX1B, FCAR, IL33, RAD21, TMEM210, ANGPTL5,
PADI6, CETP, FITM1, MAGEA12, XCR1, TMPRSS13, CCNO, PATE2, HTR4, CLCA2, CEACAM20, EFEMP2, ONECUT3, OR1B1, NEUROD2, TOPAZ1, DYTN, KIF4B, CEACAM16, SCN3A, TRIM29, CGGBP1, G3BP1, SPDYE6, ARG1,
ADAMTS16, GPNMB, ERBB2, SPMIP11, PNLDC1, MUC6, CGREF1, LACTB2, ZNF214, NSA2, SLC25A17, COG3, SKAP2, CASP8AP2, SH2B1, FABP6, TRMT44, AHCTF1, ARMCX4, LMNB2, LMAN1, GARNL3, PRMT2, PPP4R3A, COX7A2L,
DMXL1, ARMCX5, EIF2B3, ATP11C, NAALADL1, GRIK3, TMEM63B, MAN1B1, MRPS33, AAR2, NUP155, MOGAT1, SPDYE18, CARMIL1, MCF2, USF2, POMT2, ADGRA2, AGBL3, AMPD2

Decreased expression (111):
PCDHAC1, GJD3, MKX, ACSL5, GAL3ST1, C4orf51, NUDT15, ACKR4, NCAM2, NPHP3, GNPNAT1, MALL, NWD2, CCNT2, VAMP7, UBAC2, PTX3, TERB1, DYNLT3, SMIM10, BATF3, ZFP3, MUC19, OTOGL, NMUR1,
RTKN, CYP3A4, OR8D4, IZUMO1, AZGP1, TIAM1, IL17RC, SCG2, B3GNT3, NTRK1, B3GALT2, SYCP2, ZNF99, APOA1, ZNF575, KLF4, TMPRSS4, MYZAP, HCRTR2, CBX8, P2RX3, KLK14, NT5DC4, LY6L, APOB,
TMIGD3, IMPG1, HSPB6, C2CD2L, AGBL4, CNTN3, ACTR3C, GATA1, FAM53B, NUTM2D, SLA, FAS, ATAD2, MISFA, ASS1, MEF2B, FRMPD2, NTF4, L3MBTL4, POLR3F, VPS26B, TRIAP1, KCNK13, TYK2, CALR,
RPS6KC1, CDH3, SAXO5, VWCE, KIF17, USP5, PRKAR1A, NONO, LCN2, PDLIM7, FGD5, CORO2A, SPCS1, NABP2, SDCBP, TLE1, MYORG, CYB561D1, CDK11B, IZUMO2, PMFBP1, IQSEC3, IDH1, TENT5C, SEC14L4,
TRMT11, SLC27A4, LGALS7B, ANXA9, FAM43B, MACIR, DYM, SLCO4C1, POLR1B, BBS5, YJEFN3
